Gene set: TMBIM1
Species: Homo sapiens
Database: Harmonizome dataset LINCS L1000 CMAP CRISPR Knockout Consensus Signatures
Description: transmembrane BAX inhibitor motif containing 1.  (NCBI Entrez Gene Database, 64114)
Link: https://ncbi.nlm.nih.gov/gene/64114
Set type: gene perturbation
Association: gene-gene associations by differential expression of gene A following perturbation of gene B
Measurement: gene expression by L1000 assay

Increased expression (249):
TIMM22, CSTA, S100A8, DEFB1, S100A7, TM9SF3, LGALS13, CXCL8, PEG3, S100A9, GABRP, CCL20, PI3, TSPAN8, GUCY2C, PDZK1IP1, STEAP1, DKK1, F2RL1, KRT5, ANO10, PITX3, CDH3, TACSTD2, ATF3,
ANXA1, KRT13, MAL, TNFSF10, PDCD4, IKBKE, KYNU, SLPI, SELL, TUBB2A, AKR1B10, SPRR3, CLDN8, KRT17, WNT5A, CYP1B1, MUC5AC, STAP2, TCN1, MT2A, C3, S100A10, DAXX, FXYD3, AREG,
MT1HL1, KRT14, AQP3, SERPINA1, EGR2, OXTR, KRT15, SLC4A4, MT1X, LY96, MT1H, KLK10, VNN1, DHRS2, LTF, TMEM45A, DDX21, TNFAIP3, CLDN10, PLAUR, DUOX2, PADI2, CREB3L1, ADM, DIRAS3,
PRKAR2B, KLF6, CDH1, DDX11, AHNAK, FTH1, CMPK1, THBS2, SERPINB2, RGS10, LCN2, CA2, CLTB, KRT6B, KCNJ16, KRT7, CRYBG1, MAGEA3, SERPINB5, SLC7A11, LYZ, PLIN3, CAMK2N1, SLC6A14, CLCA4,
MMP7, MYBPC1, IL32, GAPDH, MAP1LC3B, PLAAT4, TFF1, SERPINB8, SGK1, CD59, CDKN1A, ALDH1A1, ABLIM1, CLEC11A, GRAMD1C, CAST, FDX1, G0S2, RAP1B, GBP2, S100A2, LMO2, RARRES1, UQCRH, TRIM29,
ABCG2, KRT6A, AK4, NCOA4, CASP7, SAT1, UAP1, IFI16, PRRG1, DRC9, RRAS2, ARHGEF12, TYRP1, SLC2A3, C1orf115, PHLDA2, CARMIL1, TM4SF1, HOXC6, PRNP, NQO1, IL6ST, SCGB2A1, LGALS4, STATH,
ABHD5, RAB21, CYP27B1, PSCA, TNIP1, PALMD, FHOD3, STK17A, ZMAT3, COX4I1, RNASET2, GSTO1, GOLT1B, PSAP, TSPO, CLDN1, PPP1R15A, LY6D, EMC3, RALB, VEGFC, DNAJB4, CGRRF1, HSPA1A, GHITM,
SPRR1B, CCK, ELF1, GABARAPL1, BIRC3, GTPBP8, GCLM, CLIC1, SLC22A4, BEX1, TRIM22, RGS4, PDE4B, FABP7, IL7R, FMO1, ANXA10, CLINT1, IL2RG, ZFP36L2, TMEM255A, ANXA2P2, RPL36, GPR137B, LAMC2,
LRP4, IFIT3, CCDC198, PGAP3, BLNK, MAT2B, RAB8B, SLC4A1, IL15, VIM, MAFF, ADAT1, MIR22HG, TRIM16, TP63, EEF1D, DEFB4A, CD40, CALML3, AP1G1, MAGEA12, LGALS3, MPHOSPH6, RPS27L, ARHGAP32,
VILL, OPHN1, ATP6V1A, FXYD5, PBLD, GLTP, GRAMD2B, MICB, ARPC3, ALCAM, CNIH3, SNCA, LAMB3, ZDHHC7, KMO, IER2, TFRC, DHRS9, SLC16A4, PIK3CD, RBM34, WBP1L, FCGBP, JPT1

Decreased expression (249):
MAP7, DNMT3A, PMP22, PCP4, ELN, POLG2, COL4A5, ZNF423, TPSAB1, LGR5, LPCAT1, SFTPB, STK26, RNASE1, CACNA2D2, TIMP3, MFAP2, MFHAS1, IL13RA2, MYO5C, KANK2, RHOB, TRAF5, ENPP2, FASN,
COMP, MYH11, CHKB, DPYSL2, SERPINF1, FBLN1, BCAT2, GUCY1A1, NFATC3, CYFIP2, SMAD7, SCUBE2, GLUL, GNA11, RBPMS, ACTG2, COL4A6, SPRY1, DPT, COL9A2, MBD1, SMYD3, PTP4A3, LMO3, MN1,
FRZB, WASL, IFITM1, FXYD6, TGFBI, CD320, MTRR, TSPAN13, GUSBP3, CTSK, IL17RB, ADARB1, AEBP1, ST18, MGRN1, C1QA, PSRC1, CLDN3, FERMT2, COLEC12, KLF13, C1QB, PLPP3, EPHB2, KANK1,
AKAP8L, CHD9, MYB, CASP2, MMP2, PLN, LDOC1, CDC20, CLU, LAMA5, ABCG1, SDC3, SLC1A3, SORBS1, CUEDC1, PTGIS, CBX1, SMTN, EFNB2, DACH1, PLXNB1, PAX6, EIF4G3, IGFBP2, NPIPB3,
PDGFRL, CTSZ, TAGLN, PAXIP1, ACTC1, DES, NINJ2, GAS6, GNG10, SKP2, SNX7, RNF43, DESI1, EGFL6, TCF12, NFAT5, FBLN2, GPM6B, HP, CDK5RAP3, ERG, TENT4A, PTPRD, C1QTNF3, RHOBTB3,
CPE, AQP1, HLA-DPA1, NSMF, COL9A1, PRKCZ, PMM2, MS4A4A, CREB1, SNX10, FXYD1, SLC24A3, CCL13, CERK, AGAP1, KRAS, TGM2, TULP3, PPP1R3C, PON3, STK25, ODC1, ESR1, C2, FAM107A,
DCLK1, FOXA2, KLHL23, LUC7L3, MAGED1, RALGDS, TOX3, TARDBP, GPSM2, REC8, PLCB3, REV3L, COL2A1, PAFAH1B1, MFAP4, RARRES2, REG3A, TENT5A, SLC38A1, TCF4, CEACAM6, RASL12, SPON1, HIP1, SFTPC,
SKIC3, ANKRD10, GAB2, ADCY9, AMDHD2, BAG2, FARP1, SFTPD, INPP5A, TOPORS, PBK, DNAAF5, SLC29A1, SERPINI1, CD84, CSAD, LANCL1, IFI6, RAB8A, MGP, ADGRF5, CNNM3, DYNLL1, CNN1, MCOLN1,
KDM5D, WDR19, CPA3, MED13, PGAM1, HS3ST2, ATP7A, FANCL, CDC42EP3, PMS1, DIXDC1, LSS, DNMT1, ISLR, TRMT11, SFTPA2, SUZ12, PLCB1, CDKN2C, XYLT1, SLCO2B1, ANKRD36, KAZN, CHRDL1, KIF20A,
LMOD1, PSD3, TNK2, DDX39A, PNN, FAM30A, MYCN, MFNG, PROM1, PRUNE2, NCOA1, RPA1, SBF1, ERBB4, SIX1, RACGAP1, GOLIM4, COL6A2, ALDH3A2, LTBP2, PUS7, NBPF10, ACKR3, SNRNP70
